Organism: Homo sapiens
Source: Enrichr library LINCS L1000 Chem Pert Consensus Sigs
Set type: genes differentially expressed after treatment with a drug or compound
Resource: https://maayanlab.cloud/sigcom-lincs/#/Download

Up-regulated or higher (247):
NASP ECI2 MSMB SFRP1 FGF13 SORBS2 ESR1 TNFSF4 CDC20 BCR FGFR3 MEPCE TOX3 F13A1 PPBP MXRA5 SYNGR3 AFF1 RFC4 AP2M1 APOLD1 HMGB2 MIPEP ATXN1 C5AR1
MX1 C2CD5 CD93 DEFB1 TOMM70 PRC1 AFP MPPED2 RAB25 HNMT CENPF CKB LGALS3BP IGF1 CA2 ATP9A SLC26A3 NUDT4 FCGBP CHST1 HSD11B2 FAXDC2 NID2 SPARCL1 PIK3CB
TMEM158 GPM6B DHRS11 SORBS1 IQGAP2 COL6A2 PDGFRL PRKCH FABP1 COL5A2 KLK3 MSX1 LSM5 THBS1 SHTN1 NRGN SCGB2A2 ARHGAP29 NBL1 EPHX2 RASGRP1 CLEC11A COL21A1 ASAP2 IL17RB
NMI MFHAS1 VWF RAB4A ZBED1 EGR2 GNA11 MDK PEG3 LRIG1 GRIA2 EDNRA TRPM4 PARM1 AREG OGN KLF4 ZFP36L2 AQP3 RACGAP1 PCP4 ITM2A MFAP5 XCL1 PTGER4
CACNB2 ARHGAP6 HIC2 SFRP4 ALDH1A2 IL20RA PER2 NEFH GPM6A DLK1 NDN NFIB OLFM1 COL14A1 CLDN8 RNF144A NID1 DDX60 EGR3 OSR2 CAPN2 CDKN1B GREB1 CD99 SUCLG2
GUCY1A1 PLGRKT COL15A1 COL1A2 SOX17 ASPN DAXX NUSAP1 PBLD DUSP6 FBXO11 CDCA4 NT5E PDE9A PKIA ISLR RPS4Y1 KCND3 PRKACB APOBEC3B TMSB15A ADCY1 DCLK1 CCNB2 SLC35D2
RIN2 RAPGEF2 COCH TARP MS4A12 PLXNA2 PRKAR2B ANO1 RCAN2 FGL2 TAPBPL FAM131A ROCK2 G3BP1 RRM2 COL3A1 DNAJA3 NETO2 PIGB FBXL12 BEX4 ZWINT CCL8 LRRC17 ASRGL1
GRB7 CCNF BMP7 PLXDC1 PSMB8 MAF RTN1 CAST EPHA4 EPCAM COLEC12 PID1 FOXM1 SERINC5 NCALD AK4 PTHLH GIMAP6 PDE2A A2M CST3 CHRDL1 ARMCX5 SHROOM2 KDM5D
DMD ISG15 LGALS3 GAS1 SCUBE2 ZNF589 LDB2 DIDO1 TPD52L2 GNAQ DPYSL3 IGF2BP3 ZSCAN31 NUP50 SLC44A4 RPS6KA5 SCGB1D2 CILP CENPU CDS1 TPPP3 TFF3 GZMA MSLN ABCC4
NR2F2 AURKA COBL SMAD1 TBXA2R AKAP12 CHN1 CXCL12 CCL2 FILIP1L ERAP2 CWH43 DTL DLD FRMD4B CDH1 ZNF512B HLA-B TSPYL5 GALNT11 RBM47 SOBP

Down-regulated or lower (244):
REG1A, PPFIA1, PRKCD, TSC22D3, PRR16, IMPA2, TSPAN13, VPREB3, HMGCS1, EPS8L2, POLR2I, CD22, ALCAM, MYH14, CYB5A, ZDHHC13, CYP1A2, TSC22D1, ADAM10, PDE6D, CEMIP, BLNK, DUOX2, NTS, NPRL2,
ALDOC, LMAN1, ME1, FABP5, AADAC, MIA, MUC5AC, EDIL3, IPO13, MMP7, TES, ALAS1, AKR1B1, CHPT1, GABRP, KRT16, CD19, SOX10, BCAT1, PPP1R3C, TUBB2B, TCN1, DHCR24, MMP3, CPA3,
ALDH3A1, RHBDF2, HGF, CRNN, FOXO4, TCL1A, NHERF1, NNMT, DDIT3, AAMDC, CLDN18, CD79A, PNMA2, FBN2, ZDHHC6, BACE2, STXBP1, CSTA, DOK5, SKAP2, TIMP3, LSS, UPK1B, YIF1A, S100A9,
TIMP4, SMAD6, NQO1, CRYAB, TFF2, SCRG1, TUBB6, TRIM29, PLAAT3, CYP1B1, CPD, DHCR7, SLPI, GOLT1B, NRXN2, UCHL1, HSD17B7, SUSD4, TFAP2A, GCNT3, CTSE, IDI1, FOS, SPRR1A, EXOC5,
HILPDA, TXNDC9, PFKFB3, DSG3, CHAC1, ENAH, AKR1B10, PAN2, PLAC8, BLVRB, PAPPA, NMB, MFGE8, SAMD4A, LHPP, RAB11FIP1, CXCL8, MNAT1, STAM, GSTA1, MS4A1, ACSL1, LPIN1, S100P, GNAI1,
SLCO1B3, TSPAN31, S100A7, SWAP70, LY86, CTSZ, KRT14, PACSIN3, SULF1, REG1B, FMO2, PSCA, PLS3, BHLHE41, WDR11, SERPINB1, BEX1, HSPA6, GPNMB, ALOX5, SQLE, KRT17, KRT7, ECM1, MYO1B,
RND3, ACAA2, STX7, PGGHG, KRT6B, SPRR3, MSMO1, COMMD3, MYL12B, PI3, CFD, AOPEP, CA9, GDPD5, TNS3, HSPB8, RBP4, SQSTM1, IRF8, MT1X, SKP1, TMPRSS11D, EIF5, DMTF1, HPGD,
NPC1, CYBB, HACD3, AKR1C1, AKR1C2, GLS, FSD1, YME1L1, CD48, ALDOB, C1GALT1, CD52, CALR, CDKN1A, MARCO, SFTPC, RBM34, AIM2, SCD, PAFAH1B1, NUDCD3, MYL12A, DMBT1, ZBTB18, PTX3,
DDIT4, FXYD5, GALNT14, SRGN, CRABP2, S100A8, FCN3, INSIG1, E2F2, NEBL, CHI3L1, HNRNPH1, CDK4, HMOX1, GPX2, COL4A3, MME, ADAM12, SERPINE2, NDNF, CLDN10, GSTA4, ANXA10, SEL1L3, RGS13,
ALDH3B1, CD79B, EFR3A, UGCG, PAX5, PLIN2, ADGRL2, PFKM, TM4SF4, AKR1C3, HPS5, SCGB1A1, SST, VAT1, SLC2A5, LGALS4, ABCB4, IGFBP4, ABCC3

Gene list: SB-221284
